BAY1125976_NCI-H1573
Homo sapiens, Harmonizome dataset Tahoe Therapeutics Tahoe 100M Perturbation Atlas

BAY1125976 perturbation in NCI-H1573 cell line (Tahoe Therapeutics)

Set type: drug perturbation
Association: gene-drug perturbation associations by differential expression of gene following drug perturbation
Measurement: gene expression by RNA-seq

Increased expression (100):
- EGFR (epidermal growth factor receptor)
- ENO1 (enolase 1)
- ASPH (aspartate beta-hydroxylase)
- CXCL8 (C-X-C motif chemokine ligand 8)
- LMO7 (LIM domain 7)
- HSP90B1 (heat shock protein 90 beta family member 1)
- LDHA (lactate dehydrogenase A)
- HSP90AA1 (heat shock protein 90 alpha family class A member 1)
- TMSB10 (thymosin beta 10)
- GRAMD1B (GRAM domain containing 1B)
- CEACAM6 (CEA cell adhesion molecule 6)
- MYH9 (myosin heavy chain 9)
- RPS3 (ribosomal protein S3)
- KRT18 (keratin 18)
- PTMA (prothymosin alpha)
- MT2A (metallothionein 2A)
- MYOF (myoferlin)
- RNF213 (ring finger protein 213)
- DSPP (dentin sialophosphoprotein)
- TPT1 (tumor protein, translationally-controlled 1)
- CAV1 (caveolin 1)
- STAT1 (signal transducer and activator of transcription 1)
- HSP90AB1 (heat shock protein 90 alpha family class B member 1)
- PITPNC1 (phosphatidylinositol transfer protein cytoplasmic 1)
- PKM (pyruvate kinase M1/2)
- ERRFI1 (ERBB receptor feedback inhibitor 1)
- AKAP12 (A-kinase anchoring protein 12)
- RPL37A (ribosomal protein L37a)
- PDE4D (phosphodiesterase 4D)
- THSD4 (thrombospondin type 1 domain containing 4)
- LOC112694756 (uncharaterized LOC112694756)
- RPS8 (ribosomal protein S8)
- ACTG1 (actin gamma 1)
- DSCAM (DS cell adhesion molecule)
- STC1 (stanniocalcin 1)
- ARIH1 (ariadne RBR E3 ubiquitin protein ligase 1)
- PPP1R15A (protein phosphatase 1 regulatory subunit 15A)
- HSPA8 (heat shock protein family A (Hsp70) member 8)
- EIF2AK2 (eukaryotic translation initiation factor 2 alpha kinase 2)
- PTPRM (protein tyrosine phosphatase receptor type M)
- ZSWIM6 (zinc finger SWIM-type containing 6)
- EFNA5 (ephrin A5)
- PLEC (plectin)
- AHNAK (AHNAK nucleoprotein)
- SP100 (SP100 nuclear body protein)
- NSUN6 (NOP2/Sun RNA methyltransferase 6)
- B2M (beta-2-microglobulin)
- INTS6 (integrator complex subunit 6)
- HSPA5 (heat shock protein family A (Hsp70) member 5)
- MYO1E (myosin IE)
- RPLP1 (ribosomal protein lateral stalk subunit P1)
- KRT7 (keratin 7)
- TPI1 (triosephosphate isomerase 1)
- CAPZA2 (capping actin protein of muscle Z-line subunit alpha 2)
- CEACAM5 (CEA cell adhesion molecule 5)
- RPL4 (ribosomal protein L4)
- S100A10 (S100 calcium binding protein A10)
- LAMC2 (laminin subunit gamma 2)
- RPL31 (ribosomal protein L31)
- RPS25 (ribosomal protein S25)
- PARP14 (poly(ADP-ribose) polymerase family member 14)
- EXT1 (exostosin glycosyltransferase 1)
- SLTM (SAFB like transcription modulator)
- IFI6 (interferon alpha inducible protein 6)
- RPS12 (ribosomal protein S12)
- HNRNPA2B1 (heterogeneous nuclear ribonucleoprotein A2/B1)
- BZW1 (basic leucine zipper and W2 domains 1)
- ANKRD12 (ankyrin repeat domain 12)
- ANXA2 (annexin A2)
- SLC38A1 (solute carrier family 38 member 1)
- NPM1 (nucleophosmin 1)
- RPS24 (ribosomal protein S24)
- ATP1B1 (ATPase Na+/K+ transporting subunit beta 1)
- PM20D1 (peptidase M20 domain containing 1)
- RPS17 (ribosomal protein S17)
- SEMA3C (semaphorin 3C)
- NAP1L1 (nucleosome assembly protein 1 like 1)
- MYL12A (myosin light chain 12A)
- YWHAZ (tyrosine 3-monooxygenase/tryptophan 5-monooxygenase activation protein zeta)
- COXFA4L3 (cytochrome c oxidase associated subunit FA4L3)
- AGAP1 (ArfGAP with GTPase domain, ankyrin repeat and PH domain 1)
- RPS6 (ribosomal protein S6)
- TNFAIP8 (TNF alpha induced protein 8)
- HOMER1 (homer scaffold protein 1)
- EIF1 (eukaryotic translation initiation factor 1)
- RPL7 (ribosomal protein L7)
- NR3C1 (nuclear receptor subfamily 3 group C member 1)
- MCL1 (MCL1 apoptosis regulator, BCL2 family member)
- SMYD3 (SET and MYND domain containing 3)
- RPS27A (ribosomal protein S27a)
- GPRC5A (G protein-coupled receptor class C group 5 member A)
- CPE (carboxypeptidase E)
- CALM1 (calmodulin 1)
- PYGL (glycogen phosphorylase L)
- SMAD3 (SMAD family member 3)
- ABL2 (ABL proto-oncogene 2, non-receptor tyrosine kinase)
- FNDC3B (fibronectin type III domain containing 3B)
- MACF1 (microtubule actin crosslinking factor 1)
- SRRM2 (serine/arginine repetitive matrix 2)
- SAMD4A (sterile alpha motif domain containing 4A)

Decreased expression (100):
- NDRG1 (N-myc downstream regulated 1)
- ERO1A (endoplasmic reticulum oxidoreductase 1 alpha)
- FTH1 (ferritin heavy chain 1)
- TMEM165 (transmembrane protein 165)
- PHLDA1 (pleckstrin homology like domain family A member 1)
- RBPJ (recombination signal binding protein for immunoglobulin kappa J region)
- FHIP1A (FHF complex subunit HOOK interacting protein 1A)
- FAM13A (family with sequence similarity 13 member A)
- GULP1 (GULP PTB domain containing engulfment adaptor 1)
- P4HB (prolyl 4-hydroxylase subunit beta)
- PTPN12 (protein tyrosine phosphatase non-receptor type 12)
- TSC22D2 (TSC22 domain family member 2)
- RUNX1 (RUNX family transcription factor 1)
- NAMPT (nicotinamide phosphoribosyltransferase)
- KMT2E (lysine methyltransferase 2E (inactive))
- CCNL1 (cyclin L1)
- BRWD1 (bromodomain and WD repeat domain containing 1)
- UBA6 (ubiquitin like modifier activating enzyme 6)
- UVRAG (UV radiation resistance associated)
- RICTOR (RPTOR independent companion of MTOR complex 2)
- NGLY1 (N-glycanase 1)
- CYP24A1 (cytochrome P450 family 24 subfamily A member 1)
- ADAM17 (ADAM metallopeptidase domain 17)
- GSK3B (glycogen synthase kinase 3 beta)
- SOD2 (superoxide dismutase 2)
- WDR45B (WD repeat domain 45B)
- RAP1B (RAP1B, member of RAS oncogene family)
- KCMF1 (potassium channel modulatory factor 1)
- PDE8A (phosphodiesterase 8A)
- CEMIP (cell migration inducing hyaluronidase 1)
- HELZ (helicase with zinc finger)
- ARID2 (AT-rich interaction domain 2)
- MCTP1 (multiple C2 and transmembrane domain containing 1)
- UBE2D3 (ubiquitin conjugating enzyme E2 D3)
- GPC6 (glypican 6)
- RNF145 (ring finger protein 145)
- SREBF2 (sterol regulatory element binding transcription factor 2)
- SNX9 (sorting nexin 9)
- TPD52 (tumor protein D52)
- KDM6A (lysine demethylase 6A)
- OSMR (oncostatin M receptor)
- ANKRD37 (ankyrin repeat domain 37)
- RAB6A (RAB6A, member RAS oncogene family)
- NPTN (neuroplastin)
- CAMTA1 (calmodulin binding transcription activator 1)
- NPC1 (NPC intracellular cholesterol transporter 1)
- INSIG2 (insulin induced gene 2)
- DDX17 (DEAD-box helicase 17)
- GAPDH (glyceraldehyde-3-phosphate dehydrogenase)
- BRWD3 (bromodomain and WD repeat domain containing 3)
- RNMT (RNA guanine-7 methyltransferase)
- KDM2A (lysine demethylase 2A)
- KDM5B (lysine demethylase 5B)
- SRP54 (signal recognition particle 54)
- CES1 (carboxylesterase 1)
- KANSL1 (KAT8 regulatory NSL complex subunit 1)
- STRN3 (striatin 3)
- DTNA (dystrobrevin alpha)
- NUP58 (nucleoporin 58)
- PUM2 (pumilio RNA binding family member 2)
- MARK3 (microtubule affinity regulating kinase 3)
- USP3 (ubiquitin specific peptidase 3)
- OGA (O-GlcNAcase)
- WAC (WW domain containing adaptor with coiled-coil)
- ZNF292 (zinc finger protein 292)
- ITGA2 (integrin subunit alpha 2)
- GK (glycerol kinase)
- EGR1 (early growth response 1)
- RASA2 (RAS p21 protein activator 2)
- CNOT1 (CCR4-NOT transcription complex subunit 1)
- CD55 (CD55 molecule (Cromer blood group))
- FBXL5 (F-box and leucine rich repeat protein 5)
- MIDEAS (mitotic deacetylase associated SANT domain protein)
- FOSL1 (FOS like 1, AP-1 transcription factor subunit)
- MAP4K3 (mitogen-activated protein kinase kinase kinase kinase 3)
- RNF24 (ring finger protein 24)
- MAP4K4 (mitogen-activated protein kinase kinase kinase kinase 4)
- ARL5B (ARF like GTPase 5B)
- HOOK2 (hook microtubule tethering protein 2)
- PTEN (phosphatase and tensin homolog)
- AGO2 (argonaute RISC catalytic component 2)
- ZMYM2 (zinc finger MYM-type containing 2)
- SYN3 (synapsin III)
- ZFC3H1 (zinc finger C3H1-type containing)
- PPP3R1 (protein phosphatase 3 regulatory subunit B, alpha)
- SAMD5 (sterile alpha motif domain containing 5)
- BIRC6 (baculoviral IAP repeat containing 6)
- ARL8B (ARF like GTPase 8B)
- MAP3K2 (mitogen-activated protein kinase kinase kinase 2)
- EP300 (EP300 lysine acetyltransferase)
- MON2 (MON2 regulator of endosome-to-Golgi trafficking)
- RBCK1 (RANBP2-type and C3HC4-type zinc finger containing 1)
- PDPK1 (3-phosphoinositide dependent protein kinase 1)
- TFG (trafficking from ER to golgi regulator)
- ATP13A3 (ATPase 13A3)
- ATP11B (ATPase phospholipid transporting 11B (putative))
- MYO1B (myosin IB)
- PPP1R15B (protein phosphatase 1 regulatory subunit 15B)
- PCNX1 (pecanex 1)
- SMURF1 (SMAD specific E3 ubiquitin protein ligase 1)
